Organism: Homo sapiens
Source: Enrichr library LINCS L1000 Chem Pert
Set type: genes differentially expressed after treatment with a drug or compound
Resource: https://clue.io/

Up-regulated or higher (97):
PPP1R14B, JAG2, TMEM230, CEP76, NAXD, ASGR2, FOXC2, FGA, CLTA, CEP72, ARHGAP28, PPP1R17, ARL2BP, IL22RA1, PKIG, CYP2W1, HUNK, APBA1, DSG2, AKIRIN2-AS1, IGFBP1, SLC27A3, BMP3, ACSF2, INF2,
DECR1, EP300, CIZ1, ARIH1, ATP2B1, APAF1, KRT31, SNCA, RELB, NPRL3, AHCYL2, ASRGL1, CDHR1, RREB1, ZNF83, ALDH1L1, WSB2, EMILIN1, ING1, APEH, PKLR, GPRASP3, HNRNPA3, C1orf35, REEP4,
ADH5, KAT7, RPA1, ASAP2, ATP2C1, CEP97, EXT1, CACNA1I, CLN3, CASKIN2, GFPT2, AMDHD2, WNT7A, SYNGR3, CPD, ERLIN1, GATA3, AAGAB, SOX11, KHDRBS3, NPEPL1, ANK2, CYP3A43, PRY, BBIP1,
ATP6V0A2, EPOR, NRG1, DNAH9, CCKBR, CCL17, LMO4, KAT8, DMWD, PTK2B, AKR1A1, C2CD5, FLJ42627, CLIP1, NQO2, HLA-DQB1, ALDH3A2, ZNF821, MLEC, EDA2R, NRF1, CDH3

Down-regulated or lower (96):
ACTB, BTC, CD24, HADHB, ESS2, BTBD7, CCL5, CDC45, DUT, ARID1A, C1RL, BLMH, IDH2, TEAD3, HESX1, H1-1, COPS8, APRT, KLF3, EDNRB, ZNF787, ZSCAN16, DLG1, MRPS16, LRFN4,
ZNHIT3, ZZEF1, RETREG2, CDC42BPA, ZNHIT2, ARSD, ARMC7, CDH6, FMO2, SKIC2, GAPDH, GLRB, CCND3, DTNA, DOCK6, CHD5, DYNLL1, NRAS, CPNE6, ZYX, CAST, CPNE3, CAPN10, LARP1, ZNF79,
CDH4, GDPD5, CHD3, ZSCAN12, CYB5B, ARID3B, NRSN2, TRIB1, CPOX, HNRNPH2, GNG11, ZNHIT6, LCOR, AGO1, ZNF783, NIPSNAP2, GABBR1, TSPAN6, ASPM, H4C3, ADGRB3, DIP2A, HEMK1, KCNJ12, BIRC5,
DEPDC1, EGFR, ATP5F1D, B4GALT1, NRTN, AURKA, CMPK1, TCEA2, LOC100508797, EYA2, HAVCR1, CD163, ITPKC, ATF7IP, HUS1, ICAM1, RRN3, KLK8, TMCO1, DHRS2, BLOC1S1

Gene list: CPC006 HT115 6H-sid 26681509-88.8
